Gene list: Carbon Tetrachloride-400 mg/kg in Corn Oil-Rat-Liver-0.25d
Species: Rattus norvegicus
Database: Enrichr library DrugMatrix
Set type: genes differentially expressed in rat or human cells and tissues after a compound
Resource: https://ntp.niehs.nih.gov/drugmatrix/

Up-regulated or higher (280):
Rps6, Nap1l4, Map2k1, Hspa8, Ipo7, Zfhx4, Hrg, Pck1, Rpl10, RGD1563521, Stat3, Maml3, Selenop, Hspe1, Bzw1, Crem, Glod5, Srm, Timcc, Mfge8, Mpnd, Kansl2, Nploc4, Pip5k1c, Atad3a,
Faap24, Lsm5, Mrps5, Fam98a, Cd14, Gc, RGD1565157, Gadd45a, Tmed9, Casp4, Usp5, Mrpl17, Eif2s1, Cxcl10, Fkbp11, Ppp2ca, Hspb8, Tubb4b, Psmd4, Slc16a1, Atp6v1h, Fkbp1a, Manba, Psma4, Pgam1,
Hmox1, Ube2g2, Nsun2, Gclc, Pdlim1, Rpl18, Hmgcr, Tprg1l, Phb2, Ube2f, Mrps7, Srp68, Tfg, Acaa2, Osgin1, Sec11a, Pecr, Ibsp, Txn1, Hnrnpa1, Cdh1, Gstm1, Mmp2, Nptxr, Anapc2,
Mat2b, Cycs, Hspa5, Utp3, Tnfrsf12a, Sdcbp, Cxcl9, Fbl, Banf1, Btg2, Adprs, Ugdh, Rps15, Armcx3, Slc3a2, Egfr, Lrrfip2, Canx, Pdia4, Ahcy, Tln1, Vdac2, Ctsl, Ube2b, Atp6ap2,
Dnajb9, Tbce, P4hb, Ppa1, Jun, Trim27, Psmc1, Cisd1, Gspt1, Chordc1, Wdr12, Hmga2, Itih3, Ldha, Sub1, Ccdc47, Nupr1, Itpa, Pabir1, Trnt1, Srxn1, Serpini2, Ttc1, Asic3, Dusp5,
Uba2, Slc38a2, Oser1, RT1-Da, Psma1, Tuba1b, Pum3, Sar1b, Scn4a, Ghdc, Rheb, Nudt4, Vps51, Nifk, LOC100912041, Rsl1d1, Psmc2, Gnpnat1, Dot1l, Rab11a, Copa, Bag3, Tln2, Shmt2, Pnp,
Smim7, Sec23b, Enc1, Stx18, Popdc2, Fosl1, Psma5, Irf1, Nop58, Manf, Atf3, Hp, Plrg1, Minpp1, Phlda1, Litaf, C1h11orf58, Med1, Creld2, Pdrg1, C1qbp, Cks1b, Tacr1, Rbbp7, Psmd3,
Rnps1, Sars1, Apoa5, LOC302085, Psma6, Pklr, Sec22b, Rpl39, Depp1, Kcna2, Prps1, Npm1, Adora3, Kti12, Eif3g, Eif2s2, Nedd4, Gars1, Srsf5, Rack1, Capn15, Psmd11, Pgk1, Dapk1, Cdv3l1,
Herpud1, Nlgn2, Rrp7a, Tcp1, Col4a1, Parp16, Cebpd, Klf6, Eif4a1, Psmd6, Cdo1, Plau, Plac8, Ssr2, Puf60, Insig2, Serpina3n, Acsl4, Tmed2, Eif4e2, Ccng1, Rpl12, Tmed7, Ddx24, Trim28,
Gda, Psmb7, Gar1, Lyar, Mgat3, Papss1, Yipf5, Ntmt1, Zfand6, Uso1, Rraga, Lsr, Ubqln1, Eif5, Psmc4, Rps19, Guk1, Katnbl1, Ccl2, Tyrobp, Atg101, Psmd2, Inhbe, Cept1, Rpl10a,
Pnrc1, Etf1, RGD1561181, Bmal1, Ddx1, Rpl23, Trir, G0s2, Psmd5, Ddx27, Ifrd1, Zfp36l1, Tat, Pelo, Orm1, Pttg1ip, Cavin3, Ccdc86, Rab5if, Usp3, Spcs3, Serp1, Tes, Cyp2c22, S100a4,
Psmb3, Rps3a, Jagn1, Golga7, Sod2

Down-regulated or lower (320):
Aadat, Abat, Abcb11, Abcc6, Abhd14b, Acaa1b, Acadl, Acadm, Acads, Acadvl, Acat1, Acly, Acox2, Acp2, Acsl1, Adh1c, Adh4, Adi1, Adtrp, Agt, Ak3, Akr1c14, Akr1d1, Alad, Alb,
Aldh3a2, Aldh6a1, Amacr, Amfr, Ang, Ankrd46, Aox1, Apcs, Apoa1, Apoa2, Apoc1, Apoe, Arg1, Arhgef19, As3mt, Asgr1, Asgr2, Atp5f1a, Atp5f1c, Atp5f1d, Atp5mc1, Atp5mc2, Atp5mf, Atp5po, Avpr1a,
Azgp1, Baat, Bach1, Bckdhb, Bkgd, Bri3, Bsg, C13h1orf115, C1s, C2, C3, C4bpa, C4bpb, C9, Ca3, Carhsp1, Ccs, Cd302, Cdc50a, Cebpa, Cela1, Ces1c, Cfi, Chpt1, Churc1,
Cideb, Cldn3, Clpx, Cmbl, Comt, Cops9, Cox7b, Cp, Cpb2, Cpn1, Cpt1a, Crot, Csad, Ctdsp1, Cth, Ctsc, Cxcl12, Cxxc5, Cyb5a, Cyp1a2, Cyp2a2, Cyp2c11, Cyp2c6, Cyp2e1, Cyp2f4,
Cyp3a18, Cyp3a23-3a1, Cyp4f6, Cyp51, Cyp7a1, Cyp8b1, Dcxr, Ddc, Decr1, Dgat2, Dhrs1, Dhrs3, Dhtkd1, Dio1, Dpyd, Dpys, Dram2, Ebpl, Echdc2, Echs1, Eci3, Eef2, Ehhadh, Ei24, Enpp2,
Ephx1, Esd, Etfb, F10, Fabp1, Fabp7, Fads1, Fads2, Fah, Fam162a, Fbxo9, Fbxw5, Fcgrt, Fetub, Fgb, Fh, Fmo1, Ftcd, Furin, Gabarap, Gamt, Gbe1, Gchfr, Gckr, Gjb1,
Gk, Glul, Glyatl2, Gnmt, Grhpr, Gsta3, Gstt3, Gucy1b2, Gys2, Haao, Hadh, Hadhb, Hand1, Hao2, Hmgcs1, Hsd17b10, Hsd17b2, Hsd17b6, HSD3B, Idi1, Isca2, Ivd, Jade1, Kat2b, Khk,
Klkb1, Lamp2, Lamtor2, Lcat, Ldhal1, Lgals8, Lhpp, Lias, Lipc, Lrp1, Luc7l2, Macrod1, Maob, Map2k5, Masp2, Mat1a, Mdh2, Mgat4b, Mgmt, Mgst1, Mif, Mpc1, Mpst, Msmo1, Mtarc1,
Mtarc2, Mxd4, Ndufa3, Ndufb10, Ndufb5, Ndufb8, Ndufs2, Ndufs7, Ndufv2, Nfib, Nipsnap1, Nipsnap3a, Nit2, Nme2, Nme3, Nnt, Nr1h3, Nr1h4, Nrep, Nsdhl, Nt5e, Oaf, Os9, Otc, Pacc1,
Pah, Park7, Pemt, Pgap6, Pgrmc2, Pigr, Plg, Plpp3, Pon1, Pon2, Prdx1, Prdx4, Prelid1, Prkd3, Proc, Prodh2, Prph, Psme1, Pts, Pxmp2, Qprt, Rab29, Rbm8a, Rbp1, Rcbtb2,
Rdh16, Reep6, Retsat, RGD1565889, Rida, Rnase4, Rnf128, Rnf130, Rnls, Rpl32, Rpl6, Rps11, Rps8, Sc5d, Scp2, Sdc2, Sdf4, Sdhb, Sdhd, Selenbp1, Serpina10, Serpina3c, Serpina3m, Serpind1, Serping1,
Sert1, Slc10a1, Slc19a2, Slc22a1, Slc22a18, Slc22a7, Slc25a10, Slc25a30, Slc27a2, Slc38a3, Slco2b1, Smad5, Smpdl3a, Spp2, Stac3, Stard10, Stmp1, Sult1a1, SULT1C1, Sult1e1, Sult2a1, Tm4sf4, Tm9sf2, Tmbim6, Tmem150a,
Tmem176a, Tmem205, Tmem256, Tmpo, Tmt1a, Tpt1, Trap1, Tsc22d1, Tst, Ugp2, Ugt2b15, Upb1, Uqcrc2, Vegfa, Vkorc1, Vtn, Wbp1l, Wfdc2, Xylb, Yipf1
